Gene list: CPC007 A375 24H-BRD-K84203638-10.0
Species: Homo sapiens
Database: Enrichr library LINCS L1000 Chem Pert
Set type: genes differentially expressed after treatment with a drug or compound
Resource: https://clue.io/

Up-regulated or higher (188):
HLF, ATP1B2, RAP2C, NAP1L1, ZNF451, IDS, GTSE1, SLC25A13, LYPLA1, PRCP, WASHC3, CACNG5, AHCYL2, DAP, UBE2C, MRPL11, MDN1, AURKA, ABR, ACAA2, FBXL12, PCNA, HACL2, TRIM13, NR0B1,
RAD50, HUS1, IGHMBP2, NR3C1, BMP10, EI24, DNMT1, KLHL26, TBC1D1, CBFA2T2, CCND2, RNF34, DMWD, NR0B2, TAF1A, LSM14A, AVP, APOO, APOE, GJB3, PPP2R3B, HEMK1, ERG, AQP1, ODR4,
MARS1, MTA2, DTNA, APBA1, GPR22, LOXL2, AKR1B1, CDH3, YME1L1, CCR9, MIIP, ARSD, ZKSCAN5, CAPN10, UBAP2L, CPNE3, SYNGR3, ENDOU, LMX1B, CLEC16A, HNRNPAB, HOMER2, PRDX2, DDX28, GRID2,
GDF10, HAVCR1, GTF2E2, FAM50B, IGHM, CCND1, PTPRF, PTK2B, JPT2, CCDC6, SLC14A2, HGD, EXOSC4, EHD2, BRD3OS, NRP2, RRAGA, ANKRD26, CMAS, DCAF11, VAV3, HMGA2, ANXA11, BAP1, INVS,
CA12, GRN, COPZ2, ARID4A, TRAM2, NPY, RELB, NEU2, PDLIM4, GHR, ITPR1, FOXC2, H4C3, ZNF492, TCERG1, PPP1R12B, COL2A1, DENND5B, CHD8, AP2S1, CEP104, GALR1, SLC27A3, HLA-C, PROM1,
LHFPL6, LAMB4, CYP51A1, MPC2, CACNA1C, HERC6, PPFIBP1, ITGB1BP1, LOC100508797, NFKBIB, PRPF18, NUDT21, EPOR, ARHGEF6, SQSTM1, BIRC2, ARIH1, NOSIP, KDM6A, MLLT10, CBX3, CCHCR1, HNF4G, PPP1R13L, CLDN15,
HLTF, NR4A3, P4HA2, CCKBR, LDAH, SFRP1, CCDC59, CD44, MYCBP2, JAG2, TMEM156, ASRGL1, PRC1, EZH2, GABRA3, UBQLN2, DYRK1B, KCNQ2, ABCA4, ISYNA1, ITGA4, ALOX5, AASS, GPR176, TLL2,
IVD, DCSTAMP, TMPRSS3, GAPDH, SMYD3, C11orf71, CXCL2, HUNK, PSME4, PPP1R14B, PAGR1, PRMT2IP, CMPK1

Down-regulated or lower (212):
ABCC10, ABCC3, ABHD2, ACBD3, ACKR4, ACSF2, ADCY2, ADCY3, ADM, AICDA, AKAP9, ALDH3B1, ALDH7A1, ALDOB, ANAPC5, ANXA2P3, AP2B1, APOB, APOBR, APPBP2, ARHGAP25, ARHGAP33, ARTN, ASAP3, ASPH,
ATF7IP, ATN1, ATP6V0E2, ATP8B2, ATXN7L1, B4GALT2, B4GALT7, BICD1, BNC1, BRIX1, BUB1, C2, C6orf47, C9orf40, CALCRL, CALM3, CAPZB, CASKIN2, CASP2, CCDC92, CCHCR1, CD209, CD44, CD47, CD69,
CDC42SE1, CDC5L, CDC6, CDH6, CDX4, CEBPD, CENPM, CGGBP1, CLDN18, CLEC7A, CLIC4, CLN3, CLPP, CNOT1, CNTFR, COL10A1, COL11A1, COL16A1, CPNE6, CPS1, CPS1-IT1, CREB1, CROCCP3, CRTC3, CRY2,
CSGALNACT2, CYB5R4, CYP1A1, DBI, DDX3X, DHRS2, DLD, DUSP22, DZIP3, EGR1, EID1, EIF5A, EMP1, ENDOD1, ERAP1, ERBIN, ERG, ESPL1, ESRRG, ETF1, EVA1B, EYA2, FAM120A, FAM135A, FAS,
FASTKD2, FBXW10B, FETUB, FGFR2, FLJ11292, FMO1, FN1, FOXO3, FUS, FUT3, FXR1, FXR2, FXYD6, GADD45A, GALR3, GANAB, GART, GCAT, GINS1, GINS2, GLO1, GNPTAB, GNRH1, GPATCH8, GRIN1,
GZMK, H2BC8, H3C8, HACD3, HBB, HDAC2, HDAC3, HFE, HHEX, HNRNPL, HOXB6, HPN, HS2ST1, HTRA1, IFRD1, IHH, IKBKE, IL1B, ISG20L2, ITGAE, KCNA4, KCND3, KCNN2, KDSR, LOC100170939,
LYRM1, MBNL2, METTL4, MISP, MROH9, MSH6, MYO1F, NDUFS3, NENF, NFIB, NFKB2, NISCH, NOC2L, NPRL3, NPY4R, NR2F6, NRAS, NRXN2, NT5DC2, OXSM, PACSIN3, PAFAH1B3, PAPPA, PCK2, PCM1,
PDGFA, PEBP1, PECR, PGM1, PLXNB2, POU4F3, PPY, PRDM2, PRKAR1B, PRKCI, PSMB10, PTMA, PUF60, RADX, RASA1, RPAP1, RPL23AP7, RPS6KA1, RUVBL1, SLC1A4, ST6GALNAC2, STAMBP, STIP1, TBC1D31, TJP1,
TLE1, TP53, TPT1P8, TRIB1, TWF2, USP6NL, VCL, ZMYM2, ZNF451, ZNF862, ZSCAN18, ZSCAN2
